Organism: Mus musculus
Source: Enrichr library Gene Perturbations from GEO
Set type: genes differentially expressed after knockdown, knockout, mutation or overexpression of the named gene
Resource: http://www.ncbi.nlm.nih.gov/geo/

Up-regulated or higher (125):
- 1110059E24Rik (RIKEN cDNA 1110059E24 gene)
- 2310058N22Rik (RIKEN cDNA 2310058N22 gene)
- 2610027H17Rik (RIKEN cDNA 2610027H17 gene)
- 2610507I01Rik (RIKEN cDNA 2610507I01 gene)
- 2700079J08Rik (RIKEN cDNA 2700079J08 gene)
- 2810047C21Rik1 (RIKEN cDNA 2810047C21 gene 1)
- 5031426D15Rik (RIKEN cDNA 5031426D15 gene)
- Grp (gastrin releasing peptide)
- 5830427D02RIK
- 6030451C04Rik (RIKEN cDNA 6030451C04 gene)
- 6430501K19Rik (RIKEN cDNA 6430501K19 gene)
- 6720475J19Rik (RIKEN cDNA 6720475J19 gene)
- 9030425L15Rik (RIKEN cDNA 9030425L15 gene)
- 9130008F23Rik (RIKEN cDNA 9130008F23 gene)
- A2m (alpha-2-macroglobulin)
- AA386476 (expressed sequence AA386476)
- AA407107 (expressed sequence AA407107)
- Aasdh (aminoadipate-semialdehyde dehydrogenase)
- Abca8b (ATP-binding cassette, sub-family A member 8b)
- Adamts20 (ADAM metallopeptidase with thrombospondin type 1 motif 20)
- Adgrl3 (adhesion G protein-coupled receptor L3)
- AI225934 (expressed sequence AI225934)
- Alas2 (aminolevulinic acid synthase 2, erythroid)
- Angpt1 (angiopoietin 1)
- Arsk (arylsulfatase K)
- AU015263 (expressed sequence AU015263)
- BB182297 (expressed sequence BB182297)
- BC100530
- Bex4 (brain expressed X-linked 4)
- C130075A20Rik
- C130098B18Rik (RIKEN cDNA C130098B18 gene)
- C230037E05RIK
- C79242 (expressed sequence C79242)
- Calcb (calcitonin-related polypeptide, beta)
- Catspere2 (cation channel sperm associated auxiliary subunit epsilon 2)
- Ccnb1ip1 (cyclin B1 interacting protein 1)
- Cd207 (CD207 antigen)
- Cd8b1 (CD8 subunit beta 1)
- Cfi (complement component factor i)
- Clec1b (C-type lectin domain family 1, member b)
- Cthrc1 (collagen triple helix repeat containing 1)
- Ctse (cathepsin E)
- D330040H18Rik (RIKEN cDNA D330040H18 gene)
- D5Ertd255e (DNA segment, Chr 5, ERATO Doi 255, expressed)
- Dcaf17 (DDB1 and CUL4 associated factor 17)
- Dcun1d4 (defective in cullin neddylation 1 domain containing 4)
- Dennd2c (DENN domain containing 2C)
- Dis3 (DIS3 homolog, exosome endoribonuclease and 3'-5' exoribonuclease)
- E030016H06Rik (RIKEN cDNA E030016H06 gene)
- Esm1 (endothelial cell-specific molecule 1)
- Exd1 (exonuclease 3'-5' domain containing 1)
- Fam199x (family with sequence similarity 199, X-linked)
- Fgf7 (fibroblast growth factor 7)
- Fst (follistatin)
- Gdpd3 (glycerophosphodiester phosphodiesterase domain containing 3)
- Gja5 (gap junction protein, alpha 5)
- Gm19990 (predicted gene, 19990)
- GM20265
- Gm2590 (predicted gene 2590)
- Gm4432 (predicted gene 4432)
- Golm2 (golgi membrane protein 2)
- Golt1b (golgi transport 1B)
- Gpbp1l1 (GC-rich promoter binding protein 1-like 1)
- Gpc3 (glypican 3)
- Gpr34 (G protein-coupled receptor 34)
- Gulp1 (GULP, engulfment adaptor PTB domain containing 1)
- H2-T11-ps (histocompatibility 2, T region locus 11, pseudogene)
- H2-T24 (histocompatibility 2, T region locus 24)
- H2bc18 (H2B clustered histone 18)
- Hecw2 (HECT, C2 and WW domain containing E3 ubiquitin protein ligase 2)
- Il12b (interleukin 12b)
- Itgbl1 (integrin, beta-like 1)
- Itm2a (integral membrane protein 2A)
- Kbtbd4 (kelch repeat and BTB (POZ) domain containing 4)
- Lepr (leptin receptor)
- LOC100047957
- LOC100505062
- LOC100505161
- Meis2 (Meis homeobox 2)
- Mme (membrane metallo endopeptidase)
- Mmp13 (matrix metallopeptidase 13)
- Ndel1 (nudE neurodevelopment protein 1 like 1)
- Ogn (osteoglycin)
- Pcdhb3 (protocadherin beta 3)
- Pdgfra (platelet derived growth factor receptor, alpha polypeptide)
- Pla1a (phospholipase A1 member A)
- Plcxd3 (phosphatidylinositol-specific phospholipase C, X domain containing 3)
- Pof1b (premature ovarian failure 1B)
- Prcd (photoreceptor disc component)
- Prex2 (phosphatidylinositol-3,4,5-trisphosphate-dependent Rac exchange factor 2)
- Prkg2 (protein kinase, cGMP-dependent, type II)
- Prmt8 (protein arginine N-methyltransferase 8)
- Ptprr (protein tyrosine phosphatase receptor type R)
- Pwwp3b (PWWP domain containing 3B)
- Ramp3 (receptor (calcitonin) activity modifying protein 3)
- Rasl11a (RAS-like, family 11, member A)
- Rbm45 (RNA binding motif protein 45)
- Rnd3 (Rho family GTPase 3)
- Sectm1a (secreted and transmembrane 1A)
- Sema3a (sema domain, immunoglobulin domain (Ig), short basic domain, secreted, (semaphorin) 3A)
- Sfxn4 (sideroflexin 4)
- Shisa2 (shisa family member 2)
- Snord89 (small nucleolar RNA, C/D box 89)
- Spata7 (spermatogenesis associated 7)
- Spdyaos (speedy/RINGO cell cycle regulator family member A, opposite strand)
- Tasp1 (taspase, threonine aspartase 1)
- Tmem71 (transmembrane protein 71)
- Tmsb15l (thymosin beta 15b like)
- Tnfsf13os (tumor necrosis factor (ligand) superfamily, member 13, opposite strand)
- Top2b (topoisomerase (DNA) II beta)
- Trim17 (tripartite motif-containing 17)
- Trim30d (tripartite motif-containing 30D)
- Trim5 (tripartite motif-containing 5)
- Tspan3 (tetraspanin 3)
- Tspan6 (tetraspanin 6)
- Ubd (ubiquitin D)
- Ube2l6 (ubiquitin-conjugating enzyme E2L 6)
- Ucp1 (uncoupling protein 1 (mitochondrial, proton carrier))
- Vgll3 (vestigial like family member 3)
- Vldlr (very low density lipoprotein receptor)
- Xlr3b (X-linked lymphocyte-regulated 3B)
- Zfp658 (zinc finger protein 658)
- Zfp781b (zinc finger protein 781B)
- Zfp949 (zinc finger protein 949)
- Zfp994 (zinc finger protein 994)

Down-regulated or lower (475):
Abcd1, Ace, Acox2, Acsf2, Acsm1, Actn1, Adam15, Adamts4, Adamtsl5, Adap1, Adgrg1, Adig, Adipoq, Adissp, Adora1, Agpat1, Akr1b8, Aldh18a1, Alox12e, Alpk2, Alpl, Amz1, Anpep, Anxa11, Anxa8,
Aoc3, Aox1, Aox3, Ap2a1, Aplnr, Arap1, Areg, Arhgap10, Arhgap33, Arhgdia, Arl8a, Atf5, Atg9a, Atp13a2, Atp6v0a1, Atxn2l, B3gnt3, B3gnt7, Bak1, BB144871, Bbof1, BC048546, Bcam, Bcat2, Bcl3,
Bcr, Blvrb, Borcs6, Bpifa1, Bpifb1, Ca3, Camsap3, Capn1, Carm1, Cblc, Ccdc40, Cd19, Cd200r4, Cd22, Cd37, Cd79a, Cd79b, Cd99, Cdc34, Cdh16, Cdk18, Cdr2l, Cebpa, Cebpb, Cep250,
Ces1e, Ces1f, Ces1g, Cfd, Chd3, Chpf, Cic, Cidec, Cited2, Clec4d, Clec4n, Clip2, Cln6, Cnn1, Cnot12, Cnpy3, Col15a1, Col1a1, Comt, Coq8b, Coro2b, Cox4i2, Cpa3, Creb3l1, Csf2rb,
Csk, Csprs, Ctdnep1, Ctdsp1, Ctxn1, Cuedc1, Cwc22, Cxcl13, Cxcl17, Cxcl5, Cxcr5, Cxxc5, Cyp26b1, Cyp2a5, Cyp4a12a, Cyp4f39, Cyth4, D17H6S56E-5, Dbp, Cr2, Derl3, Dgat2, Dmpk, Dnase1l3, Dok3,
Dot1l, Dpp9, Dtx3, E2f4, Ear3, Ehmt2, Eif4ebp2, Emilin2, Eno2, Nbl1, Epn1, Epop, Erdr1x, F630007L15Rik, Fabp7, Fam110a, Fbf1, Fbrs, Fcmr, Fcna, Fetub, Fkbp8, Flt4, Fmnl1, Foxj1,
Foxp4, Fto, Furin, Gdf15, Git1, Gjb2, Gltp, GM19586, Gm19980, Gm7592, Gm7609, Gm8096, Gnai2, Gp2, Gpr137, Gpr35, Gprc5a, Gpsm3, Gpx2, Grk2, Gstm1, Gstm2, Gzmk, H2-D1, H2-Ea,
H2-K1, H2-L, H2-Q2, H2-Q6, H2-Q7, H2-Q8, Hepacam, Hgs, Hmg20b, Hmga1b, Hnf1b, Hpcal4, Hpn, Hs6st1, Hsf4, Hspb1, Hspb7, Hspg2, Hvcn1, Hyou1, Ifi204, Igfbp2, Igfbp3, Igfbp4, Ighg,
Ighg1, Ighg2b, Ighg3, Ighv1-72, Igk-V21, Igkv12-46, Igkv15-103, Igkv19-93, Igkv4-72, Igkv6-14, Igkv6-15, Igkv6-20, Igkv6-25, Igkv8-30, Iglc2, Iglc3, Igsf8, IL1F9, Il21r, Il6, Irf2, Irf2bp1, Irf5, Irf7, Itga3,
Itga5, Itln1, Bri3, Jak3, Junb, Jup, Kcnk2, Kctd17, Klf2, Klhdc8b, Kmt2b, Krt80, Lbh, Leng8, Lfng, Lgals3bp, Lipa, Lipg, LOC100503186, LOC100503923, LOC100505027, LOC664787, Lpar3, Lrfn4, Lrp5,
Ltbp4, Ltbr, Lypd2, Mafb, Man1b1, Man2b2, Map3k11, Map4k1, Map7d1, Mapkapk2, Mapre3, Marco, Mark2, Maz, Mcoln3, Meis3, Mela, Mical2, Midn, Mink1, Mknk2, Mmp15, Mmp9, Mndal, Mocs1,
Mpp2, Mrgprf, Mrtfa, Ms4a1, Mtch1, Myo18a, Ncdn, Ncln, Ncor2, Nectin2, Nfe2l2, Nfic, Nfkbid, Nherf2, Niban2, Nkx2-1, Nnat, Notch3, Npepl1, Npl, Npr1, Nqo1, Nr1d1, Numbl, Nynrin,
Orm1, Orm2, Osgin1, Osm, Padi4, Palm, Parvg, Pcdh1, Pcgf2, Pcx, Pdgfb, Pdk2, Pdlim4, Per1, Pgd, Ggt1, Pglyrp1, Pianp, Pip5k1c, Pitpnm2, Pkn1, Pla2g4b, Plekhg5, Plekho2, Plin4,
Plod3, Plppr2, Plscr3, Pltp, Pnliprp1, Podxl2, Polr2a, Pou2af1, Ppard, Ppp1r18, Ppp1r37, Ppp6r1, Prr29, Ptgfrn, Ptms, Ptpn23, R3hdm2, Rac2, Ralgds, Rara, Rarg, Rasip1, Raver1, Rbck1, Rbm38,
Reep6, Reg3g, Relb, Retn, Retnla, Rgs11, Ring1, Rnf128, Zfp36, Rnu7, Rps6ka4, Rtl8a, Samd4b, Sbf1, Scaf1, Scamp4, Scnn1a, Selenon, Selenow, Sema4d, Septin1, Serpina10, Serpina1b, Serpine1, Serpinh1,
Sf3a2, Sfn, Sh2b3, Shank3, Shb, Shc1, Siglecg, Sipa1, Ski, Slc11a1, Slc16a3, Slc25a1, Slc25a23, Slc27a2, Slc39a4, Slc7a11, Slc7a5, Smap2, Smoc1, Smtn, Snai1, Sncg, Socs3, Sod3, Sorbs3,
Sox13, Spen, Spi1, Spib, Sprr1a, Src, Ssbp4, Ssh3, Stac2, Steap3, Sts, Susd2, Sytl1, Syvn1, Tbc1d10c, Tbc1d13, Tbc1d22b, Me1, Tead3, Tesk1, Tex52, Tff2, Tgfb1, Them6, Thnsl2,
Thy1, Ticam1, Tinagl1, Tle5, Tmem106c, Tmem163, Tmem184b, Tmem231, Tmem45b, Tnxb, Togaram2, Tomm6, Tppp3, Treml6, Trim3, Trim32, Trim47, Triobp, Trp53i11, Tst, Ttyh3, Txnrd1, Ubald1, Ubap2, Ube2o,
Ubl7, Ubqln4, Unc93b1, Vamp2, Vars1, Vasp, Vat1, Vegfb, Vps52, Vps72, Wbp2, Wdr83os, Wdtc1, Xaf1, Zbtb7b, Zc3h12a, Zfp362, Zfp385a, Zfp395, Zfp57, Zfp579, Zfp652, Zfp653, Zmiz2, Sp2

Set: Nfe2l2 KO mouse GSE18344 sample 1260
Study: GSE18344
